Gene list: SA-427730
Species: Homo sapiens
Database: Harmonizome dataset LINCS L1000 CMAP Chemical Perturbation Consensus Signatures
Set type: small molecule perturbation
Association: gene-small molecule associations by differential expression of gene following small molecule perturbation
Measurement: gene expression by L1000 assay

Increased expression (1):
- ICAM1 (intercellular adhesion molecule 1)

Decreased expression (1):
CDC25B
